Set: CPC020 PC3 6H-fludarabine-10.0
Species: Homo sapiens
Database: Enrichr library LINCS L1000 Chem Pert
Set type: genes differentially expressed after treatment with a drug or compound
Resource: https://clue.io/

Up-regulated or higher (2):
ANO10, CLDN11

Down-regulated or lower (23):
C2CD2, ZNF783, GPATCH3, ZNF787, SEC61A2, CIC, ZNHIT2, TFDP1, CDC42, CD47, RPN1, DAXX, ATP5MJ, OXCT1, PSME2, SNTB2, ZNHIT6, STAT5B, PGRMC1, ARHGDIB, HROB, ZNF79, ZNHIT3
